CPC005 A375 24H-simvastatin-10.0
Homo sapiens, Enrichr library LINCS L1000 Chem Pert

Set type: genes differentially expressed after treatment with a drug or compound
Resource: https://clue.io/

Up-regulated or higher (99):
- ABI2 (abl interactor 2)
- ACTG1 (actin gamma 1)
- ACTL7A (actin like 7A)
- ADAM28 (ADAM metallopeptidase domain 28)
- AICDA (activation induced cytidine deaminase)
- AKR1C2 (aldo-keto reductase family 1 member C2)
- AKT1 (AKT serine/threonine kinase 1)
- AKT3 (AKT serine/threonine kinase 3)
- ALG6 (ALG6 alpha-1,3-glucosyltransferase)
- ANK1 (ankyrin 1)
- ANKRA2 (ankyrin repeat family A member 2)
- APOC4 (apolipoprotein C4)
- ARHGAP19 (Rho GTPase activating protein 19)
- ARMC6 (armadillo repeat containing 6)
- ASGR2 (asialoglycoprotein receptor 2)
- ATF1 (activating transcription factor 1)
- ATN1 (atrophin 1)
- BCKDK (branched chain keto acid dehydrogenase kinase)
- BCL10 (BCL10 immune signaling adaptor)
- BHLHE40 (basic helix-loop-helix family member e40)
- BHMT2 (betaine--homocysteine S-methyltransferase 2)
- BNC1 (basonuclin zinc finger protein 1)
- C5 (complement C5)
- CACNB2 (calcium voltage-gated channel auxiliary subunit beta 2)
- CACNG4 (calcium voltage-gated channel auxiliary subunit gamma 4)
- CACNG5 (calcium voltage-gated channel auxiliary subunit gamma 5)
- CASP10 (caspase 10)
- CAV2 (caveolin 2)
- CBLL1 (Cbl proto-oncogene like 1)
- CCDC144A (coiled-coil domain containing 144A)
- CCND1 (cyclin D1)
- CD6 (CD6 molecule)
- CDC45 (cell division cycle 45)
- CDKN2D (cyclin dependent kinase inhibitor 2D)
- CEBPD (CCAAT enhancer binding protein delta)
- CEP76 (centrosomal protein 76)
- CLDND1 (claudin domain containing 1)
- CLEC10A (C-type lectin domain containing 10A)
- CLPX (caseinolytic mitochondrial matrix peptidase chaperone subunit X)
- CNMD (chondromodulin)
- CNOT1 (CCR4-NOT transcription complex subunit 1)
- CNPPD1 (cyclin Pas1/PHO80 domain containing 1)
- COCH (cochlin)
- COPZ2 (coat protein complex I subunit zeta 2)
- CORO1A (coronin 1A)
- COX7C (cytochrome c oxidase subunit 7C)
- CPA2 (carboxypeptidase A2)
- CRADD (CARD and death domain containing adaptor protein)
- CRAT (carnitine O-acetyltransferase)
- CRISP1 (cysteine rich secretory protein 1)
- CRY2 (cryptochrome circadian regulator 2)
- CYLD (CYLD lysine 63 deubiquitinase)
- CYP2E1 (cytochrome P450 family 2 subfamily E member 1)
- CYP4B1 (cytochrome P450 family 4 subfamily B member 1)
- DCAF6 (DDB1 and CUL4 associated factor 6)
- DIO3 (iodothyronine deiodinase 3)
- DIPK2B (divergent protein kinase domain 2B)
- DMPK (DM1 protein kinase)
- DNMT3L (DNA methyltransferase 3 like)
- DPY19L4 (dpy-19 like 4)
- DST (dystonin)
- DUSP22 (dual specificity phosphatase 22)
- EBP (EBP cholestenol delta-isomerase)
- EIF1AX (eukaryotic translation initiation factor 1A X-linked)
- ETV2 (ETS variant transcription factor 2)
- FLT1 (fms related receptor tyrosine kinase 1)
- FOXF1 (forkhead box F1)
- FSCN1 (fascin actin-bundling protein 1)
- FZD9 (frizzled class receptor 9)
- GDPD5 (glycerophosphodiester phosphodiesterase domain containing 5)
- HCG4B (HLA complex group 4B)
- HEXB (hexosaminidase subunit beta)
- HNRNPH3 (heterogeneous nuclear ribonucleoprotein H3)
- HOMER2 (homer scaffold protein 2)
- HTRA1 (HtrA serine peptidase 1)
- HUS1 (HUS1 checkpoint clamp component)
- IFT122 (intraflagellar transport 122)
- IFT74 (intraflagellar transport 74)
- JPT2 (Jupiter microtubule associated homolog 2)
- KCNJ12 (potassium inwardly rectifying channel subfamily J member 12)
- MVB12B (multivesicular body subunit 12B)
- NNT (nicotinamide nucleotide transhydrogenase)
- NOP14-AS1 (NOP14 antisense RNA 1)
- NR0B1 (nuclear receptor subfamily 0 group B member 1)
- NR0B2 (nuclear receptor subfamily 0 group B member 2)
- NRXN2 (neurexin 2)
- NVL (nuclear VCP like)
- PATJ (PATJ crumbs cell polarity complex component)
- POU3F2 (POU class 3 homeobox 2)
- PYCR3 (pyrroline-5-carboxylate reductase 3)
- SDHAF3 (succinate dehydrogenase complex assembly factor 3)
- SMARCA4 (SWI/SNF related BAF chromatin remodeling complex subunit ATPase 4)
- SNHG20 (small nucleolar RNA host gene 20)
- SPDEF (SAM pointed domain containing ETS transcription factor)
- STAC (SH3 and cysteine rich domain)
- STIMATE (STIM activating enhancer)
- TCF20 (transcription factor 20)
- TRIM13 (tripartite motif containing 13)
- TWF2 (twinfilin actin binding protein 2)

Down-regulated or lower (159):
CDC42EP3, DLX4, GK, ACOT13, AFF1, C6orf47, ITGB5, C6orf62, PTPRC, ATP5MJ, CDC14A, APAF1, CNIH1, GRAMD1C, GUCY1A2, COL4A3, CAPN10, MACF1, GABRR2, ALOX12B, AP1M2, CDH18, FAM162A, FOLH1, IL1R1,
TOR1A, ADAM5, GIP, CHRNA4, CSGALNACT2, LINC00574, COL4A6, FERMT2, ARHGDIB, OXCT1, CDC123, ARHGEF40, ARFIP1, CES3, ARHGAP26, GPX7, BCR, CD84, ARMC8, LSR, BTN3A1, GNA11, ADRB2, GPLD1, RMC1,
CDC16, CENPA, ERG28, COL5A1, CAPN3, PRUNE1, ENPP1, EGFR, ARHGAP25, BMP7, ARRB2, CHD8, PTPN21, ELMO1, SLC37A4, CAPRIN1, CRISP3, CLDN9, FUBP1, GABRG2, CDC14B, ARAP3, CDKL5, GTPBP4, RAC2,
CTTN, DEGS1, CR2, CLIC3, DCAKD, CYP3A4, GUCA2B, ATP8B4, GAS7, UBE3B, LRRC15, TFDP1, GATA3, CHD9, BCL2L10, NENF, GTF2A1, ADGRA2, LYST, AHCYL2, ASB1, CHL1, ADGRE3, ARL1, CACNA1I,
TENT5A, TIMM17B, ZNF821, FLJ42627, HMGCS1, RPN1, ENOPH1, PIGB, CD86, CACNA2D1, ASTN1, ANXA3, ATP6V0C, FGF18, CAP2, CRK, STAT5B, PSME2, BCAR3, GPR25, CASP1, GPATCH3, FXYD3, FOXJ3, DDO,
HROB, BAX, ACTB, ACRV1, ACTR5, WASF3, ZC2HC1C, CIAO3, C7, ATP6V0A1, GM2A, AMH, CCNC, ZNF83, RPL39L, TIPARP, H2AC8, GNB3, COA1, BCAT1, TRAM2, AAGAB, CFLAR, COX5B, DAXX,
ANXA5, CD47, AP4S1, AVEN, MTA1, GFI1B, ASIC2, FAM215A, ATP6V1D
